Gene set: Loperamide (hydrochloride)_A549
Species: Homo sapiens
Database: Harmonizome dataset Tahoe Therapeutics Tahoe 100M Perturbation Atlas
Description: Loperamide (hydrochloride) perturbation in A549 cell line (Tahoe Therapeutics)
Set type: drug perturbation
Association: gene-drug perturbation associations by differential expression of gene following drug perturbation
Measurement: gene expression by RNA-seq

Increased expression (100):
- AKAP12 (A-kinase anchoring protein 12)
- HSP90AB1 (heat shock protein 90 alpha family class B member 1)
- ERO1A (endoplasmic reticulum oxidoreductase 1 alpha)
- SERPINE1 (serpin family E member 1)
- USP3 (ubiquitin specific peptidase 3)
- SPAG9 (sperm associated antigen 9)
- NPM1 (nucleophosmin 1)
- HELZ (helicase with zinc finger)
- HSPD1 (heat shock protein family D (Hsp60) member 1)
- GPRC5A (G protein-coupled receptor class C group 5 member A)
- FTL (ferritin light chain)
- GOLGA4 (golgin A4)
- NUP58 (nucleoporin 58)
- NAP1L1 (nucleosome assembly protein 1 like 1)
- HSP90B1 (heat shock protein 90 beta family member 1)
- HILPDA (hypoxia inducible lipid droplet associated)
- WAC (WW domain containing adaptor with coiled-coil)
- BHLHE40 (basic helix-loop-helix family member e40)
- FMNL2 (formin like 2)
- ABTB2 (ankyrin repeat and BTB domain containing 2)
- UBA2 (ubiquitin like modifier activating enzyme 2)
- UBA6 (ubiquitin like modifier activating enzyme 6)
- ERRFI1 (ERBB receptor feedback inhibitor 1)
- PTPRJ (protein tyrosine phosphatase receptor type J)
- TNIP1 (TNFAIP3 interacting protein 1)
- ECT2 (epithelial cell transforming 2)
- HSP90AA1 (heat shock protein 90 alpha family class A member 1)
- PLOD2 (procollagen-lysine,2-oxoglutarate 5-dioxygenase 2)
- WDR43 (WD repeat domain 43)
- SRP54 (signal recognition particle 54)
- LUC7L3 (LUC7 like 3 pre-mRNA splicing factor)
- UBR5 (ubiquitin protein ligase E3 component n-recognin 5)
- DGKD (diacylglycerol kinase delta)
- SPTBN1 (spectrin beta, non-erythrocytic 1)
- ADAM9 (ADAM metallopeptidase domain 9)
- IPO7 (importin 7)
- SET (SET nuclear proto-oncogene)
- RPS2 (ribosomal protein S2)
- KLF6 (KLF transcription factor 6)
- PDLIM5 (PDZ and LIM domain 5)
- TFG (trafficking from ER to golgi regulator)
- BNIP3L (BCL2 interacting protein 3 like)
- STC1 (stanniocalcin 1)
- SETD5 (SET domain containing 5)
- CRIM1 (cysteine rich transmembrane BMP regulator 1)
- KCTD9 (potassium channel tetramerization domain containing 9)
- RBPJ (recombination signal binding protein for immunoglobulin kappa J region)
- ADAM17 (ADAM metallopeptidase domain 17)
- BIRC3 (baculoviral IAP repeat containing 3)
- ARL5B (ARF like GTPase 5B)
- SUCO (SUN domain containing ossification factor)
- ATP13A3 (ATPase 13A3)
- HNRNPU (heterogeneous nuclear ribonucleoprotein U)
- NGLY1 (N-glycanase 1)
- CXCL8 (C-X-C motif chemokine ligand 8)
- MT1X (metallothionein 1X)
- HDGF (heparin binding growth factor)
- PCBP2 (poly(rC) binding protein 2)
- NAV2 (neuron navigator 2)
- FTH1 (ferritin heavy chain 1)
- HIVEP2 (HIVEP zinc finger 2)
- BZW1 (basic leucine zipper and W2 domains 1)
- PFN1 (profilin 1)
- FAM13A (family with sequence similarity 13 member A)
- MATR3 (matrin 3)
- FRMD6 (FERM domain containing 6)
- GLS2 (glutaminase 2)
- FLNB (filamin B)
- RPLP0 (ribosomal protein lateral stalk subunit P0)
- PICALM (phosphatidylinositol binding clathrin assembly protein)
- QKI (QKI, KH domain containing RNA binding)
- HNRNPA3 (heterogeneous nuclear ribonucleoprotein A3)
- PPP1R15A (protein phosphatase 1 regulatory subunit 15A)
- EREG (epiregulin)
- USP37 (ubiquitin specific peptidase 37)
- ANXA5 (annexin A5)
- ZNF207 (zinc finger protein 207)
- OLA1 (Obg like ATPase 1)
- WDR45B (WD repeat domain 45B)
- TRA2A (transformer 2 alpha homolog)
- ZNF292 (zinc finger protein 292)
- ZC3H15 (zinc finger CCCH-type containing 15)
- KTN1 (kinectin 1)
- CDC73 (cell division cycle 73)
- YBX1 (Y-box binding protein 1)
- RNMT (RNA guanine-7 methyltransferase)
- VEZT (vezatin, adherens junctions transmembrane protein)
- CASC3 (CASC3 exon junction complex subunit)
- PPP2R2A (protein phosphatase 2 regulatory subunit Balpha)
- CANX (calnexin)
- EGLN1 (egl-9 family hypoxia inducible factor 1)
- HNRNPA1 (heterogeneous nuclear ribonucleoprotein A1)
- KMT2E (lysine methyltransferase 2E (inactive))
- RPL26 (ribosomal protein L26)
- HNRNPA2B1 (heterogeneous nuclear ribonucleoprotein A2/B1)
- CHD1 (chromodomain helicase DNA binding protein 1)
- RPL23 (ribosomal protein L23)
- HNRNPDL (heterogeneous nuclear ribonucleoprotein D like)
- MLLT10 (MLLT10 histone lysine methyltransferase DOT1L cofactor)
- TOP1 (DNA topoisomerase I)

Decreased expression (100):
PDE4D, EFNA5, PAPPA, EHBP1, IGFBP4, CMIP, PARP14, ZBTB20, PDE10A, ARHGAP26, RNF213, OSMR, CYP24A1, TNS3, PHLDB2, ACTG1, IGF1R, STAT1, TMSB10, NRP1, BICC1, ACTN4, GOLGB1, CSGALNACT1, TPT1,
GLIS3, TXNRD1, TCF12, DOCK5, SIPA1L3, VIM, KRT81, FOXP1, GAPDH, BMERB1, ABTB3, SLC35F3, DDX60L, CA12, RRBP1, SP100, KYNU, EIF2AK2, HLA-B, ANKIB1, CHD9, RPS29, RIN2, SLC38A2, RABGAP1L,
IMMP2L, THSD4, RIGI, ITGA2, BMPR2, BCAS3, MYO9A, BPTF, RAD51B, GCC2, RAI14, HSPA5, TAOK3, ETV6, MAML3, SH3KBP1, AKR1C2, LPP, EXT1, MAP4, RPS19, TFPI, STAU2, LMNA, DST,
EIF1, SFTPA2, RPL31, IGFBP1, ANKHD1, PMP22, ZNF609, MTHFD1L, ANXA4, PPIB, PTPRF, ZMYND8, CUX1, VPS13B, HDAC8, ABCC3, PBX1, AOPEP, NCOA7, DNAAF9, EXOC6B, GPC6, P3H2, CDK12, GOSR1
